# GSE220520_3_v_8_ethanol_mouse

Organism: Mus musculus (genes given as human orthologs)
Source: Harmonizome dataset RummaGEO Drug Perturbation Signatures
Set type: drug perturbation
Association: gene-drug perturbation associations by differential expression of gene following drug perturbation
Measurement: gene expression by RNA-seq

wild type pair fed replicate liver strain c57bl/6 sex male vs fat1 pair fed lps replicate liver strain c57bl/6 sex male (RummaGEO, )

Increased expression (386):
ATXN7L3, GATA2, CLBA1, C1QTNF6, DNAJB5, VASP, RTN4RL2, CLIC1, ITGB3, RALGAPB, S100A11, RASD1, STEAP1, ITGA7, MPHOSPH6, IL10, ERH, CHD7, CERKL, UBD, TNIP2, AREG, SEMA6B, PRELID3B, PRKX,
HEATR1, SHISA5, CREB3L1, NEK9, TTLL4, SLC36A4, COL4A1, LIMK1, OSBPL10, SACK1G, GOSR2, PKM, CSRNP1, DBN1, DDX19B, SFTPD, SON, COL4A2, ARID5A, SPON1, DYNC1H1, TAB2, TTPAL, FLOT1, APOC2,
FXYD5, B3GNT3, MAST2, TMEM87B, MGAT5, MYD88, ARF6, SOCS1, PLRG1, VXN, MTHFD1L, PGM1, SYNPO, STING1, MVP, DLGAP2, RHOJ, FBXO4, GAS2L1, BTG3, FABP4, ZNRF1, TBC1D24, ALDOA, MPG,
DNMT1, NOS1AP, CAPG, FGB, ZBTB21, SEMA4C, RHOC, LCN2, DDIT4, MMP9, USO1, CALR, TBCB, MARCO, C11orf96, KCNJ14, FYB2, LRG1, GDE1, NSRP1, CCDC88B, STX18, PALM2AKAP2, ACOX2, XBP1,
ACP3, TMED7, TMED5, EDNRA, DDX1, HSP90AA1, NPPC, SELP, UNG, APAF1, PRSS16, TUBA8, TREM1, GOLT1B, USP19, SH3BGRL3, PSME1, BCL10, ALDH3B1, NLRP12, FNDC3B, IL1RN, IL18BP, TNFRSF12A, NAP1L1,
WARS1, SH3PXD2B, NPY, PRF1, NFKBIZ, MAP3K1, ORM1, ENPP4, ITIH4, PBXIP1, MAD2L2, C1orf226, CEBPD, SLC41A1, UBE2M, FTSJ3, LYSMD3, TMEM120A, CYP11B2, ATP2A2, SLC6A8, METTL1, IRF7, IL4R, CD28,
RLF, RCE1, SLC31A2, AFF4, SEMA3F, SEMA3A, ZSWIM4, GPR35, ARFIP1, HEXIM1, NUDT5, IL20RB, ZNF598, VARS1, OLR1, CA4, FCAMR, KLHL2, CPNE8, CD93, SPECC1, STEAP4, VMP1, TGM2, TMEM71,
RAB35, KCNT2, IFITM5, TNIP1, KCTD17, COQ8B, EIF4G3, ADAMTS1, PPP1R9B, RABEPK, GPRC5B, TGM1, EIF4E, TEAD1, C1orf122, TSPO, BAZ1A, GTF3C6, HPX, HESX1, JUNB, KIF5B, CD33, CFL1, CRYBB3,
ETFBKMT, GRIPAP1, TRPM8, PSMB8, ROR1, ELF3, CCDC125, PTRH1, AKIRIN1, TUBB4B, S100A9, CFAP69, PLAC8, MCAM, INHBB, APCS, ACVR1B, SLX4, TPM4, DKK3, CRTC3, RCAN2, ITGA2, GPAT3, CCAR1,
CD63, KCTD19, TIMP1, VAMP5, CYBA, RCAN1, SNX10, TACC2, HILPDA, TP53INP1, TRIM3, PSMB6, POLR3D, BECN1, IL1R2, UBE2S, PERM1, RDH13, GRN, SLAMF9, GSTCD, UBR5, ITIH3, NXF1, TNFAIP3,
CXCL9, GTF2A2, VCAN, ABCA1, NKX3-1, RPS6KA3, SLC12A4, TUBB6, PLCL1, KIF3B, DDIT3, NUDT18, GRINA, MTHFR, DOP1A, CLTB, MAPKAPK2, HDC, ADRB2, MAPK13, IGF2BP1, SYT12, ITM2C, HEG1, PGLYRP1,
FRS2, THBD, MT3, ARF4, TAPBP, OCSTAMP, SDSL, BCL2L2, BMPER, CASKIN2, NUP98, CCDC9B, NRAS, NGDN, PSMB5, QSOX1, DUSP2, MAP7D1, YTHDC2, SRGN, KRAS, AFDN, PRPF38A, FOSL2, PCSK5,
ESAM, HARS1, UPP1, SOD2, INTS7, GLA, TAC4, CD300LF, STAT3, MRTFA, CIC, TMED9, KLHDC10, HP, GNL2, ADH7, SBNO2, NUTF2, PPP1R21, DESI2, IER3, RHBDD2, RPL27, LRRC59, TANC2,
TIFA, ATG16L2, MORF4L2, SERPINE1, FGG, RBM27, TBC1D10B, TMEM119, ANKRD66, CCDC47, SUCO, SCRG1, SLC35B1, MADCAM1, JMJD1C, DPH5, BRPF3, IL1R1, ITGA5, DNAH12, SNX7, SRRT, STXBP3, ARFIP2, MBD6,
MYO16, MAP3K14, SEC13, PLEC, MEGF8, PRG4, RHBDF2, CSF3, GADD45G, AKAP12, ZCCHC9, DDX28, IER5, FGA, TSLIG3A, SETD1A, ZBTB35, TANK, NFKBIA, MAP4K4, SEPTIN11, NOL4L, SLC39A14, TWF1, FOXP4,
SLC11A2, LITAF, SUPT5H, PSMD13, OSMR, RBM3, TBL1XR1, INSC, PAWR, TAF2, NARS1

Decreased expression (497):
SPATA6L, KIFAP3, SUCLG2, SORD, SHMT1, PCBD1, TFCP2L1, PRPS2, REPIN1, RARRES1, TM7SF2, ACAA1, MTHFS, GID4, NDRG2, DDAH1, GABARAPL1, DMAC2, SLC25A21, CYB5R5, NIT2, ATOSA, HEXA, SLC67A1, YPEL3,
TMEM44, MBLAC2, ISOC2, TMEM106B, GSTZ1, AIFM3, DGAT2, NR1D1, BLOC1S5, MGAT4B, ZNRF2, PM20D1, METTL26, TSPAN15, C2CD4D, ACTR6, ARMH2, MRPL49, GATB, RDX, SLC26A1, SURF1, SCRN3, LRRN3, RDH10,
RRAGD, PROC, HIBCH, ATL3, SEPSECS, SMPDL3A, C8G, FADS1, LTBP4, GNPDA1, BPHL, NCMAP, MRNIP, UGT3A1, SNX21, AFM, RGS3, TST, RDH16, MOSPD2, GPX4, TXNL4B, PRLR, HEBP1, FAM89A,
APOC4, ABHD14B, RAB14, SH3GLB2, MCM10, PEX7, HSD17B8, RANBP10, N4BP2L1, WDTC1, PLSCR2, ANGPTL6, IL1RAP, IVD, KCNA2, SH2D4A, TOB1, RNF186, PANK1, PLPP3, CEP70, RETREG2, CIMIP3, FDX1, SARDH,
CD99L2, MAMDC2, ALB, TMBIM6, DPYS, LAMA2, LECT2, APOC3, MIMS1, MME, HRG, WFDC1, CA8, CES3, NTM, SLC27A6, IAH1, HARS2, DNAJA1, DLC1, ZNF444, ART4, CISD1, UGP2, UBE2H,
C9orf152, CSRP3, MAP6D1, GJC2, TK1, DCLK3, VDAC1, MAOB, NAA60, ELOVL2, SUCNR1, RILP, PTS, GSTK1, OCIAD2, COPG2, SLC19A2, ZNF707, TRHDE, AKR1D1, GSTO1, PON1, OXLD1, SLC39A2, RBPMS2,
ROPN1L, ARRDC3, IL18, STXBP5L, DEPTOR, CCDC30, GJB1, DHDH, CDH19, DUT, FITM1, CREG1, PNMA8B, SLC22A23, FBXO21, H2AZ2, BCKDHA, CHP2, ARHGEF9, EXD2, HAUS4, CMTM6, RXRG, SPAG4, ECHDC3,
ARL6IP1, FADS2, MFN2, SCNN1A, CMTM8, TMEM220, TOM1L2, KCNJ16, CRYM, DOCK7, ITGB5, CYB5A, CYP4V2, PCYT2, C12orf57, SHMT2, RFX4, ADH1C, D2HGDH, KDM1B, HDAC6, MAN2B1, IGFBP2, PARD3B, PCYOX1,
ACSM5, FN3K, AUH, COLEC11, ACADS, UPP2, DBP, NUDT7, MMP15, PPP2R5A, APOA2, NDUFAF1, CYB5R3, OR52H1, SNED1, SERPINF1, IGFALS, CRYZ, ABCC2, EHD3, MPV17L, GCSH, IFT46, SLC29A1, MTARC2,
ITM2B, SAR1B, HYKK, RAB17, NFIX, BANP, COLEC10, COL18A1, VEGFA, MLXIPL, TIMP2, KCNJ5, BRI3BP, ZFAND1, PAMR1, PTTG1IP, MPC1, AFMID, ACY3, MLYCD, MMAB, RDM1, OSGEP, IZUMO4, L3HYPDH,
LRIT2, CS, MTERF2, SC5D, AADAT, SKP1, MIP, DSG2, GUCY1A1, TECR, PGRMC1, TMEM106C, EPOR, COQ8A, ACAD10, XYLB, IL15, PRNP, CDADC1, CNP, AQP9, PTH1R, CDS2, MAPT, SLC16A7,
CNNM3, HGFAC, AGMAT, MCCC1, HOMER2, DQX1, ILK, TMEM273, DHRS3, APOC1, AADAC, TMEM50A, TAOK3, GAS1, SPC24, FAM13A, PROK1, LMBRD1, PTGR3, GCH1, DGKZ, RIDA, PTK2B, TMEM135, AKR7A2,
CYP2E1, HCFC1R1, MINPP1, CCS, KCNJ9, MPC2, ALDH5A1, COL14A1, TGFBI, HDAC11, HNMT, MKLN1, LIPA, LACTB2, SLC10A1, CYP46A1, GSAP, PHLPP1, DHRS7, TMPRSS6, PCCB, HADH, MERTK, ISLR, THOC5,
BRCA2, FXYD1, TFCP2, MIA2, BKGD, SUCLA2, GALM, SERPINA6, CLDN5, SLC16A2, NRN1, SLC16A12, SLC25A10, PTMS, SLC1A2, KBTBD13, DDO, SLC35E2B, CA2, FCGRT, HPGD, BMP5, CA5A, SLC38A4, C6orf89,
RGN, VSIG4, FECH, MPPED1, ADGRA3, DBI, ORMDL1, LIPC, ANKRD46, PLA2R1, ERG28, APOOL, CTSF, PPP1R9A, KCNAB2, ABCD1, PCSK6, PDLIM4, RXFP3, ABCB11, HTRA4, KCTD2, COASY, F13B, C6,
BGN, ACSL1, NKX2-8, USHBP1, FAM219B, ALDH7A1, MOB3B, CIB2, SSPN, CTSB, GSTT1, PTK6, ATG5, UBE2R2, CTSD, EFEMP1, APLP2, BDH1, OPA1, PRPSAP2, GRIA1, SMARCD2, CWF19L1, GM2A, TBC1D9B,
C2CD2, RBL2, GPLD1, GCDH, PPDPF, CIT, GRB7, NOTUM, EIF4B, AK3, GREM2, AAMDC, NDFIP1, LIMS2, TADA3, HSD3B7, USP40, ANGPTL3, DMGDH, KAT2B, MYH11, KLHL13, FAHD1, PXDN, HSD17B6,
CYB5B, CA1, RBP4, ERLN, PMPCB, IDH3B, POLR3G, SYT1, CADM3, OTC, RNF167, FBXO3, MBL2, SYCE2, C2orf68, PRDX1, CYP27A1, OCLN, CASP6, NOA1, GPR12, LHX2, CITED2, LUM, NADK,
SFT2D2, GRSF1, PXYLP1, CAB39L, TCEA3, MTSS2, FAAH, PRKD3, GLUD1, SULT1A1, MFSD1, NQO2, MGME1, MXI1, PRKAG2, ING4, ARHGEF37, UQCC6, ANGPTL2, HEXB, P2RY1, PKP4, PRKRA, SLC27A5, ACO1,
CDH2, ACSM1, CD82, PHKA2, GHRL, PIGR, PRDX5, ABTB1, FGGY, PRXL2A, CAPRIN2, GCLM, RELN, CDKN1C, CPSF4L, NRXN1, SPATA1, DECR2, FMO1, PRODH2, ECHS1, RMI1

Study: GSE220520
Link: https://rummageo.com/term-search?q=GSE220520
